BRD-K66907139
Homo sapiens, Harmonizome dataset LINCS L1000 CMAP Chemical Perturbation Consensus Signatures

Set type: small molecule perturbation
Association: gene-small molecule associations by differential expression of gene following small molecule perturbation
Measurement: gene expression by L1000 assay

Increased expression (66):
- TLR4 (toll like receptor 4)
- ETV1 (ETS variant transcription factor 1)
- KIAA0753 (KIAA0753)
- SOSTDC1 (sclerostin domain containing 1)
- CYP3A5 (cytochrome P450 family 3 subfamily A member 5)
- CACNB2 (calcium voltage-gated channel auxiliary subunit beta 2)
- ADGRB3 (adhesion G protein-coupled receptor B3)
- AXIN1 (axin 1)
- GPR52 (G protein-coupled receptor 52)
- MTNR1A (melatonin receptor 1A)
- USP4 (ubiquitin specific peptidase 4)
- KLF3-AS1 (KLF3 antisense RNA 1)
- MNS1 (meiosis specific nuclear structural 1)
- ANKRD28 (ankyrin repeat domain 28)
- SLC4A4 (solute carrier family 4 member 4)
- ULBP1 (UL16 binding protein 1)
- EFR3B (EFR3 homolog B)
- CCDC30 (coiled-coil domain containing 30)
- OR7A10 (olfactory receptor family 7 subfamily A member 10)
- ERC1 (ELKS/RAB6-interacting/CAST family member 1)
- NEK11 (NIMA related kinase 11)
- RPRD2 (regulation of nuclear pre-mRNA domain containing 2)
- SASH1 (SAM and SH3 domain containing 1)
- DLGAP2 (DLG associated protein 2)
- GATM (glycine amidinotransferase)
- DDO (D-aspartate oxidase)
- RALBP1 (ralA binding protein 1)
- EPHX3 (epoxide hydrolase 3)
- TGIF1 (TGFB induced factor homeobox 1)
- AMACR (alpha-methylacyl-CoA racemase)
- TSPAN12 (tetraspanin 12)
- GNA14 (G protein subunit alpha 14)
- DNAI4 (dynein axonemal intermediate chain 4)
- MS4A5 (membrane spanning 4-domains A5)
- AFF2 (ALF transcription elongation factor 2)
- OR10H3 (olfactory receptor family 10 subfamily H member 3)
- OR12D3 (olfactory receptor family 12 subfamily D member 3)
- GPR88 (G protein-coupled receptor 88)
- NLGN1 (neuroligin 1)
- NAP1L3 (nucleosome assembly protein 1 like 3)
- ABI3BP (ABI family member 3 binding protein)
- PEX12 (peroxisomal biogenesis factor 12)
- ZNF507 (zinc finger protein 507)
- WFS1 (wolframin ER transmembrane glycoprotein)
- ETNPPL (ethanolamine-phosphate phospho-lyase)
- IQCK (IQ motif containing K)
- MAS1 (MAS1 proto-oncogene, G protein-coupled receptor)
- AMZ2 (archaelysin family metallopeptidase 2)
- DENND2A (DENN domain containing 2A)
- PARD3 (par-3 family cell polarity regulator)
- GFM1 (G elongation factor mitochondrial 1)
- BBOF1 (basal body orientation factor 1)
- FAM222B (family with sequence similarity 222 member B)
- SERPINI1 (serpin family I member 1)
- LONRF3 (LON peptidase N-terminal domain and ring finger 3)
- EDAR (ectodysplasin A receptor)
- SMTN (smoothelin)
- SLITRK3 (SLIT and NTRK like family member 3)
- GOLPH3L (golgi phosphoprotein 3 like)
- KRT75 (keratin 75)
- H2BC9 (H2B clustered histone 9)
- CCN6 (cellular communication network factor 6)
- PABPC4 (poly(A) binding protein cytoplasmic 4)
- TAAR2 (trace amine associated receptor 2)
- ADGRL3 (adhesion G protein-coupled receptor L3)
- RALYL (RALY RNA binding protein like)

Decreased expression (67):
- PAFAH1B1 (platelet activating factor acetylhydrolase 1b regulatory subunit 1)
- SOX10 (SRY-box transcription factor 10)
- CDC42 (cell division cycle 42)
- SPDEF (SAM pointed domain containing ETS transcription factor)
- CARD9 (caspase recruitment domain family member 9)
- PAX5 (paired box 5)
- SOX30 (SRY-box transcription factor 30)
- FAF2 (Fas associated factor family member 2)
- SLC2A6 (solute carrier family 2 member 6)
- ADAMTS8 (ADAM metallopeptidase with thrombospondin type 1 motif 8)
- TFAP2C (transcription factor AP-2 gamma)
- MYOT (myotilin)
- LGALS2 (galectin 2)
- CERS4 (ceramide synthase 4)
- MYF6 (myogenic factor 6)
- CALB2 (calbindin 2)
- GFI1B (growth factor independent 1B transcriptional repressor)
- CNOT6 (CCR4-NOT transcription complex subunit 6)
- ZMYM2 (zinc finger MYM-type containing 2)
- LILRA3 (leukocyte immunoglobulin like receptor A3)
- TNNI2 (troponin I2, fast skeletal type)
- TPM3 (tropomyosin 3)
- PRM1 (protamine 1)
- LLPH (LLP homolog, long-term synaptic facilitation factor)
- LRRC14 (leucine rich repeat containing 14)
- STAT5B (signal transducer and activator of transcription 5B)
- ANGPT1 (angiopoietin 1)
- ODF1 (outer dense fiber of sperm tails 1)
- GNPAT (glyceronephosphate O-acyltransferase)
- SFRP1 (secreted frizzled related protein 1)
- INHA (inhibin subunit alpha)
- SLC25A36 (solute carrier family 25 member 36)
- CA3 (carbonic anhydrase 3)
- CRACDL (CRACD like)
- MYH2 (myosin heavy chain 2)
- GFRA2 (GDNF family receptor alpha 2)
- OPRD1 (opioid receptor delta 1)
- MAN1A2 (mannosidase alpha class 1A member 2)
- TGFBR2 (transforming growth factor beta receptor 2)
- HBZ (hemoglobin subunit zeta)
- RAB27B (RAB27B, member RAS oncogene family)
- WDR3 (WD repeat domain 3)
- SYNE3 (spectrin repeat containing nuclear envelope family member 3)
- SMG7-AS1 (SMG7 antisense RNA 1)
- ROPN1B (rhophilin associated tail protein 1B)
- DCX (doublecortin)
- IREB2 (iron responsive element binding protein 2)
- AKAP4 (A-kinase anchoring protein 4)
- TNPO1 (transportin 1)
- AFP (alpha fetoprotein)
- GSE1 (Gse1 coiled-coil protein)
- AGFG1 (ArfGAP with FG repeats 1)
- MTERF4 (mitochondrial transcription termination factor 4)
- DLX6 (distal-less homeobox 6)
- LRPPRC (leucine rich pentatricopeptide repeat containing)
- ADIPOR2 (adiponectin receptor 2)
- DNMT1 (DNA methyltransferase 1)
- NUSAP1 (nucleolar and spindle associated protein 1)
- HIF1AN (hypoxia inducible factor 1 subunit alpha inhibitor)
- CYP19A1 (cytochrome P450 family 19 subfamily A member 1)
- APOA1 (apolipoprotein A1)
- TNNI1 (troponin I1, slow skeletal type)
- ATP2A1 (ATPase sarcoplasmic/endoplasmic reticulum Ca2+ transporting 1)
- CARS2 (cysteinyl-tRNA synthetase 2, mitochondrial)
- SERGEF (secretion regulating guanine nucleotide exchange factor)
- GGPS1 (geranylgeranyl diphosphate synthase 1)
- SNED1 (sushi, nidogen and EGF like domains 1)
